# Carbendazim

Organism: Homo sapiens
Source: Enrichr library LINCS L1000 Chem Pert Consensus Sigs
Set type: genes differentially expressed after treatment with a drug or compound
Resource: https://maayanlab.cloud/sigcom-lincs/#/Download

Up-regulated or higher (249):
ABAT, ABCA1, ABCG2, ACAT1, ACOX2, ACSL5, ADAM19, ADGRG2, ADGRL2, AGPAT5, AHSG, ALAS2, ALOX5AP, AMIGO2, ANGPT1, ANPEP, ARHGAP29, ARHGDIB, ARHGEF10, ARMCX2, ASCC3, ATP1A2, AXL, BAX, BEX1,
BLNK, C1QB, CA12, CAMK2N1, CANT1, CCDC90B, CCL2, CD58, CDC20, CDH2, CDHR1, CFHR2, CHST2, CLEC11A, CLU, CNN3, COLEC11, COMMD8, CRYBG1, CTSZ, CXCL12, CXCL14, DAAM1, DENND1B, DERA,
DIRAS3, DKK1, DKK3, DLC1, DLK1, DMAC2L, DNASE1L3, DOK5, DPM3, DRAM1, DSE, EAF2, EEF1A2, EFEMP1, EHD3, EIF1AY, EIF5, ELOVL2, ESR1, FABP1, FAR2, FAS, FASTKD3, FBN2, FERMT1,
FHL2, FJX1, FKTN, FLNC, FSCN1, FSTL1, GAL, GATM, GBP2, GMFB, GRB7, GSDME, GSTT1, HAL, HBD, HEATR1, HEPH, HSPB8, IER5, ILK, JADE3, KANK1, KAT6B, KCNMB4, KCNN4,
KDM5D, KLF10, KLHL23, KRT23, LAPTM5, LGALS3, LMO2, LOXL1, LRP4, LRRC17, LSM7, LTBP1, MAB21L1, MAOB, MATN2, ME3, METAP1, MGLL, MICALL2, MNAT1, MPZL2, MRPS33, MT1E, MT1F, MT1G,
MT1H, MT1HL1, MT1X, MT2A, MTERF3, MYBPC1, NANOG, NAV3, NES, NID1, NOL11, NR2F1, NREP, NRIP3, NSG1, NT5E, NUDT4, NUP37, NUP54, NXT2, OLFM1, OLFML3, ORM1, OXTR, PADI2,
PAK1IP1, PALLD, PCTP, PDCD10, PDGFA, PDGFC, PDLIM7, PFDN4, PHLDA1, PHLDA2, PLAT, PLIN2, POLE2, PRKCA, PRMT3, PSMD10, PSTPIP2, PTN, PTPRE, PTPRO, PTX3, PUDP, PWP1, PXDN, RAB3B,
RASL11B, RBP1, RGS10, RGS17, RHBDF1, RMDN1, RND3, RPIA, RPL39L, RPRD1A, RPS4Y1, RRAS2, RTN2, RXYLT1, SACS, SAMD4A, SATB2, SELENOP, SEMA5A, SERPINB1, SERPINB9, SESN1, SGCE, SHROOM2, SLC14A1,
SLC25A32, SLC25A37, SLC30A1, SLN, SMAD3, SMS, SMURF2, SNAP25, SNRNP40, SNRPD2, SPRY2, STEAP3, STK17A, SUPV3L1, SYT1, TARBP1, TCTA, TEK, THOC7, TIGAR, TIMM9, TMEM126B, TMEM158, TMEM176A, TMEM176B,
TNC, TP53I3, TPM2, TRHDE, TRIAP1, TRIM22, TSEN2, TSPAN5, TTR, TUBB2B, UCHL1, UGCG, UTP11, VPS28, WDR43, WWTR1, XK, XPO7, ZBTB20, ZMAT3, ZNF185, ZNF544, ZNF589, ZYX

Down-regulated or lower (242):
ANXA13, FOXA1, HEBP2, COMP, OS9, CCPG1, PSAP, IL1RN, SDF4, LRRC15, PGD, ABCF1, GLA, TUBB, SERINC5, SDS, REG3A, DERL1, SDHA, CPA3, PFKP, PRKCZ, DHCR7, ELOVL5, SIK1,
EPCAM, HMOX1, REG1A, CYP1B1, PERP, AGR2, MMP7, GANAB, EGFL6, RNF167, TTC3, CASP10, GUCY1A1, CEBPG, ANG, CD36, PDE10A, ENO2, SERPINB5, KRT6A, CEACAM6, HOXC6, HSPA6, FOSB, CTSK,
STEAP1, TPSB2, NBL1, SCGB1A1, KRT5, AKR1C3, NUPR1, CTSA, KLHL24, ATP6V0E1, GASK1B, CLEC2B, MMP3, TBC1D31, PALM, PPP1R11, CCN3, GREM1, COPA, KLF9, ATP9A, CTSV, FAM171A1, GSTA1, SQLE,
KRT14, DSG1, APMAP, TFF1, GABARAPL1, ALDH3A1, ISG20, SLC1A4, CALML5, STK10, POU4F1, SARAF, MCUR1, KRT16, USP11, ZNF331, FAM117A, APOLD1, BCL11B, MAGED1, HERPUD1, EFNB2, KLF4, ZFAND5, HLA-A,
AQP3, INSIG1, MLPH, HLA-B, ADH1B, NDFIP1, PHGDH, DRC9, TSPAN13, FOXC1, MNS1, CDIPT, TRAT1, CLCA2, GNAS, SPINT2, TMEM45A, TSC22D3, DNASE2, PGAM1, SH3BP4, MUC5AC, AKR1C1, NUSAP1, NRGN,
G6PD, LGALS2, EPHX1, ATF3, NEU1, ACLY, CLN3, COL11A1, NR4A2, DSP, HDLBP, PIP, IFT122, VCAN, TAC1, GEM, TNFSF10, ERGIC3, LGR5, REEP1, AKR1C2, DUSP1, SGK1, ATP6V0E2, TM4SF20,
PCK2, CCNB1, FOXN3, DEPTOR, CLGN, IRS2, ANO1, COL10A1, ACKR1, FMOD, SPON1, LAMP3, SAT1, NPC1, GCNT3, TPD52L1, RGS1, NR4A1, SORBS2, KLF2, COL14A1, AMDHD2, LUM, PBXIP1, APOD,
ASPN, MAFB, LAPTM4B, GPC4, NQO1, FKBP11, TPSAB1, DDIT4, SLC38A2, COL15A1, FABP4, ADIPOQ, ALDH2, TGFBI, STAU1, S100A10, GFPT1, IL6, MTCH1, ALDH1A1, SHMT2, S100A7, GIMAP6, S100P, KYNU,
IFI6, TPPP3, HLA-C, SLC7A7, PPFIA1, DMBT1, SLC2A3, MAD1L1, TM7SF2, SPARCL1, PDK4, DSC3, DAD1, CNPY2, RNF130, TM9SF2, MFAP5, PLAAT3, CAPN2, SFRP4, HLA-F, POR, GSTA4, MAP7, NKX3-1,
LTBR, ABLIM1, CD40, CD55, INHBA, ADGRG6, CEBPB, GPNMB, ATP5F1E, ABCA12, RBP4, ZHX2, SRD5A1, CXCL5, KRT17, RTN4, CRIP1
